# Vdr KO mouse GSE2421 sample 2719

Organism: Mus musculus
Source: Enrichr library Gene Perturbations from GEO
Set type: genes differentially expressed after knockdown, knockout, mutation or overexpression of the named gene
Resource: http://www.ncbi.nlm.nih.gov/geo/

Up-regulated or higher (347):
Abca1, Abhd12, Actb, Actr3, Adam8, Adam9, Adgre1, Aif1, Alox5ap, Anapc5, Anxa2, Anxa5, Apoe, Arl4c, Arpc2, Arpc5, Asah1, Atp13a2, Atp1b3, Atrip, B2m, Bach1, Bag1, Basp1, Bltp2,
C1qa, C1qc, C3ar1, Calm2, Capns1, Capza2, Ccl5, Ccl9, Ccnl1, Cd14, Cd302, Cd44, Cd47, Cd48, Cd53, Cd5l, Cd72, Cd84, Cd99, Cdc42, Cdk2ap1, Cebpa, Cept1, Cggbp1, Chchd2,
Chmp4b, Chmp5, Cited2, Clec4a2, Clec4d, Clic1, Clic4, Clta, Cmip, Cmpk1, Cndp2, Cop1, Csf1r, Cst3, Ctla2a, Ctla2b, Ctsc, Ctsl, Ctss, Cxcl10, Cxcl16, Cybb, Cyrib, Dek, Dennd5a,
Dnajc8, Dusp1, Dynlt1a, Efhd2, Ehd4, Eif3f, Eif5a, Eif6, Evi2a, Evi2b, Fbxw11, Fcer1g, Fcgr2b, Fcrl2, Fermt3, Fgd2, Fgl2, Folr2, Fos, Fth1, Fyb1, Gbp2b, Gbp7, Gbp8, Gclm,
Gdi2, Glipr1, Gm10268, Gm12481, Gm13430, GM3601, Gm4076, Gm5805, Gm6788, Gm8225, Gnai2, Gnas, Gnb2, Gng5, Gpx1, Gsn, Gtpbp2, H2-Ab1, H2-D1, H2-Eb1, H2-K1, H2-T23, H2ac23, H2az1, H2az2,
H2bc13, H3f3b, Hacd2, Hck, Hexb, Hprt1, Hsd17b11, Ifi205, Ifi209, Ifi27l2a, Ifih1, Ifit1, Igf1, Igtp, Iigp1, Il10rb, Irf1, Irgm2, Iscu, Itgam, Itgb5, Itm2b, Kcnn4, Lgals1, Lgals3bp,
Limd2, LOC100044627, LOC100503721, LOC100504949, LOC630855, Lpl, Lst1, Lyl1, Lyn, Mafb, Malat1, Map2k1, Map4k3, Mapk1, Marcks, Mbnl1, Mcl1, Mdfic, Metrnl, Mgst1, Mmp14, Mndal, Morf4l1-ps1, Mpeg1, Mrps30,
Ms4a6b, Ms4a6c, Ms4a6d, Ms4a7, Myd88, Mylip, Nadk, Ncf1, Nckap1l, Ndfip1, Ndufa3, Nedd8, Nrp1, Nrros, Oas1a, Oaz1, Ostf1, Otulinl, P2ry6, Pacsin2, Paip2, Parp9, Pcbp1, Pcna, Pdgfc,
Pfn1, Picalm, Pik3ap1, Pitpna, Pkm, Plbd1, Pltp, Pnp, Ppia, Ppp1cc, Ppp2ca, Prdx1, Psenen, Psmb8, Ptges3, Ptms, Ptp4a2, Ptpn18, Ptpra, Ptprc, RAB1, Rab5if, Rab8b, Rabac1, Rac1,
Rap1b, Rbms1, Rgs10, Rgs2, Rheb, Rhob, Rhoq, Rnase4, Rnaset2a, Rnf130, Rnf149, Rpl10a, Rpl11, Rpl13, Rpl15, Rpl17-ps10, Rpl17-ps9, Rpl26, Rpl31-ps12, Rpl31-ps17, Rpl34, Rpl35, Rpl35a, Rpl36, Rpl37a,
Rpl37rt, Rpl39, Rpl5, Rpl7, Rpl7a, Rpl8, Rpl9, Rplp0, Rplp1, Rplp2, Rps10, Rps11, Rps12, Rps14, Rps15a, Rps2, Rps20, Rps21, Rps24, Rps25, Rps26, Rps27a, Rps27rt, Rps28, Rps4x,
Rsad2, Rsrp1, Rtn4, Rtp4, Rtraf, S100a4, S100a6, Saraf, Scand1, Cd36, Sdcbp, Selenop, Serinc3, Serp1, Serpinb6a, Sft2d1, Shisa5, Sirpa, Slc37a2, Slfn8, Smpdl3a, Snrpe, Snx3, Snx5, Spi1,
Sqstm1, Srp54a, Srsf4, Srsf9, Stap1, Stat1, Sumo2, Sun2, Supt5, Svbp, Tab2, Tgfb1, Tgfbi, Themis2, Tifa, Timp2, Tm6sf1, Tm9sf2, Tmem106a, Tmem176b, Tmem243, Tmsb4x, Tnfaip2, Lcp1, Tpd52,
Tprg1l, Trim30a, Trmt112, Tuba1b, Txnip, Tyrobp, Ubc, Ube2g1, Ubr5, Ucp2, Unc93b1, Uqcrb, Vim, Wnk1, Wwp1, Ybx1, Ywhah, Zdhhc14, Zfand6, Zfp622, Zmynd8, Znrd2

Down-regulated or lower (253):
Ndufa13, Elovl1, Ndufb3, Atp5mc3, Gm2a, Rps7, Serpina3g, H3f3a, Trem2, Ftl1, Neat1, Tgm2, Rps5, Aamp, H2-DMb1, Gbp2, Cox4i1, Sgk1, Rilpl2, Rpl4, Aldoa, Myl6, Hvcn1, Rpn1, Mroh1,
Idh1, Atp6v1e1, S100a11, Calr, Lrpap1, Npc2, C1qbp, Rps8, Ly86, AW112010, Atp6v1c1, Clec7a, Gm10335, Ndufa1, Stt3b, Ly6a, Tpi1, Lgmn, Micos10, Atp6v1g1, Comt, Cox7a2l, Psap, Jdp2, Cerk,
Cox6c, Ldha, Gm10709, Pabpc1, Cd274, Nme2, Tnip1, Laptm5, Arhgdia, Cstb, Fkbp2, Mpc1, Selenof, Ndufa8, Ilk, Rpl41, BC094435, Lgals3, Sdhb, Taldo1, Hnrnpf, Tkt, Cyba, Mt1, Crip1,
Cebpb, Gpr137b-ps, Ramp1, Timm8b, Got1, Flna, Cd74, Hexa, Fabp4, Cd9, Ptma, Vps28, Evl, Ctsh, Ifngr1, Gdf15, Prdx5, Pgd, Rpl14, Tmem14c, Cd300lf, Tom1, Cox6a1, Ctsa, Anxa4,
Msrb1, Ctsb, Gapdh, Dnmt3a, Alas1, Tmsb10, Tpp1, BC031181, Eno1b, Spcs2, Sec61g, Esyt1, Cd52, Ndufs3, Il18bp, Pld3, Naga, Ndufc1, Rpl28, Lamp1, Ctsd, Plxnd1, Ppt1, Rpl6, Rpl12,
Lilrb4a, Pla2g7, Rac2, Atp5f1e, Fau, Plk2, Atp6v0e, H2-Aa, Csf2rb2, Ftl2-ps, Atp5mc1, Oaz1-ps, Psmb3, H2-DMa, Pdgfa, Polr2l, Renbp, Pebp1, Tgtp1, Hint1, Ccl6, Fxyd5, Acod1, Colgalt1, Atp5mj,
Cops9, Rpl3, Tent5c, Ctnnb1, Hipk2, Psmc3, Bkgd, Gpr137b, Ifitm3, Ctsz, Vps26a, Cox6b1, C3, Ppib, Gm10221, Npc1, Rnh1, Mindy1, Mfge8, Gdf3, Bax, Tecpr1, Rack1, Coxfa4, Sri,
Itgb2, Etfb, Rpl23a, Atp5f1c, Ccrl2, Gm16374, Elp1, Cox5a, Atp5f1b, Higd2a, Rpl10, Rab7, Tmbim6, Atp6ap2, Lyz1, Atp6v0d1, Lamtor3, Actg1, Hspa5, Psmb5, Tcl1b3, Eef2, Itgax, Atp6v1f, Chchd2l2,
Lat2, Igsf6, Irf8, Scarb2, Lyz2, Uqcr10, Tbxas1, Spcs3, Chchd10, Rps3a1, Rps6-ps4, Gba1, Litaf, Gpnmb, Anpep, Lrp1, Niban2, Psmd2, P4hb, Fis1, Mcfd2, Atp5pf, Rps16-ps2, Gng12, Slamf8,
Uqcr11, Nhsl3, Cxcl9, Rpl23, Gabarapl1, Hgsnat, Slc11a1, Scpep1, Cd82, Uqcrh, Ubb-ps, Ndufs7, Emp3, Uba52, Eif3d, Slc38a1, Hopx, Sbds, Rps18-ps6, Tpt1, Psmb6, Cox5b, Slc25a5, Cfl1, Samhd1,
Mif, Slfn2, Vdac2

Study: GSE2421
